Organism: Homo sapiens
Source: Enrichr library Old CMAP
Set type: genes differentially expressed after treatment with a drug or compound
Resource: http://www.broadinstitute.org/cmap/

Up-regulated or higher (100):
FGFR1, FUT2, OVGP1, POM121, GSTZ1, STK25, MBOAT7, NCR2, CNTFR, HTR1B, NTF3, MAB21L1, EPS8L1, GNA11, SIRT3, ADGRG1, LAS1L, PSMB2, SLC22A7, SYT11, FLNC, SPDEF, FTCD, PTPRT, HTR4,
HOXB5, PNMA2, LOC100290557, CROT, PTPN7, CDC25C, ZMAT5, VCPIP1, ARVCF, ZNF134, LOC100129503, IL21, ASCL1, BMP1, FRS3, ADAM12, LINC00339, MGC2889, FHL3, CLDN15, MOB3B, CHKB, RAP1GAP, DUS2, GLT8D2,
ADGRB2, SETMAR, CRYBG2, PDZK1IP1, MYL10, CEP250, MAP2K5, CREB3L1, SYNDIG1, TCF3, RBKS, PLEKHF1, FYB1, LTB4R, RPS2, PATZ1, KIF16B, GPR4, CASP10, ZFR, ERCC8, OSBPL10, NR6A1, RNF186, CEACAM21,
SOCS7, NKTR, ZC3H13, CLEC1B, LHB, CHRNA3, SULF1, PPP1CB, MST1L, NOD1, THBS1, ZNF654, SPART, GAD2, BATF3, ARHGEF6, GPX2, PADI2, DXO, RNF41, NADK, CLPS, SOAT1, IFITM1, SAG

Down-regulated or lower (100):
- ADAMTSL4 (ADAMTS like 4)
- ANKRD40 (ankyrin repeat domain 40)
- AOC1 (amine oxidase copper containing 1)
- ARMC6 (armadillo repeat containing 6)
- ATP1A3 (ATPase Na+/K+ transporting subunit alpha 3)
- B3GAT1 (beta-1,3-glucuronyltransferase 1)
- BSCL2 (BSCL2 lipid droplet biogenesis associated, seipin)
- C1orf56 (chromosome 1 open reading frame 56)
- CD82 (CD82 molecule)
- CDC42BPB (CDC42 binding protein kinase beta)
- CFAP70 (cilia and flagella associated protein 70)
- COL4A5 (collagen type IV alpha 5 chain)
- CRLF2 (cytokine receptor like factor 2)
- CYP7B1 (cytochrome P450 family 7 subfamily B member 1)
- DAGLA (diacylglycerol lipase alpha)
- DCC (DCC netrin 1 receptor)
- DFFB (DNA fragmentation factor subunit beta)
- DGCR11 (DiGeorge syndrome critical region gene 11)
- DGKG (diacylglycerol kinase gamma)
- DNASE1L2 (deoxyribonuclease 1 like 2)
- DOC2B (double C2 domain beta)
- DRP2 (dystrophin related protein 2)
- ELAVL4 (ELAV like RNA binding protein 4)
- EN1 (engrailed homeobox 1)
- ENDOG (endonuclease G)
- EPHA2 (EPH receptor A2)
- ETV7 (ETS variant transcription factor 7)
- FXYD7 (FXYD domain containing ion transport regulator 7)
- GALNT8 (polypeptide N-acetylgalactosaminyltransferase 8)
- GATB (glutamyl-tRNA amidotransferase subunit B)
- GPATCH1 (G-patch domain containing 1)
- GPR143 (G protein-coupled receptor 143)
- GTF2H4 (general transcription factor IIH subunit 4)
- GUCY1A1 (guanylate cyclase 1 soluble subunit alpha 1)
- H1-2 (H1.2 linker histone, cluster member)
- H2AC25 (H2A clustered histone 25)
- HEY2 (hes related family bHLH transcription factor with YRPW motif 2)
- HPGDS (hematopoietic prostaglandin D synthase)
- IGFALS (insulin like growth factor binding protein acid labile subunit)
- IKZF2 (IKAROS family zinc finger 2)
- ITGA5 (integrin subunit alpha 5)
- JAM2 (junctional adhesion molecule 2)
- KCNQ4 (potassium voltage-gated channel subfamily Q member 4)
- KCTD7 (potassium channel tetramerization domain containing 7)
- KIFC3 (kinesin family member C3)
- KLC2 (kinesin light chain 2)
- KLF15 (KLF transcription factor 15)
- KLHL28 (kelch like family member 28)
- KRT9 (keratin 9)
- LAMA1 (laminin subunit alpha 1)
- LCMT1 (leucine carboxyl methyltransferase 1)
- LINC00474 (long independently transcribed non-coding RNA 474)
- LOC441601
- LRFN3 (leucine rich repeat and fibronectin type III domain containing 3)
- MC3R (melanocortin 3 receptor)
- MIR600HG (MIR600 host gene)
- MISP (mitotic spindle positioning)
- MST1R (macrophage stimulating 1 receptor)
- MT1H (metallothionein 1H)
- MT1HL1 (metallothionein 1H like 1)
- MYOZ3 (myozenin 3)
- NAGPA (N-acetylglucosamine-1-phosphodiester alpha-N-acetylglucosaminidase)
- NDOR1 (NADPH dependent diflavin oxidoreductase 1)
- NEUROD4 (neuronal differentiation 4)
- NOTCH1 (notch receptor 1)
- NPY6RP (neuropeptide Y receptor Y6, pseudogene)
- ORC4 (origin recognition complex subunit 4)
- PCOTH (prostate and testis expressed opposite C1QTNF9B and MIPEP)
- PDE6A (phosphodiesterase 6A)
- PHF11 (PHD finger protein 11)
- POP1 (POP1 ribonuclease P/MRP subunit)
- PPP1R9A (protein phosphatase 1 regulatory subunit 9A)
- PRDM11 (PR/SET domain 11)
- PRSS2 (serine protease 2)
- PTPRM (protein tyrosine phosphatase receptor type M)
- PYGM (glycogen phosphorylase, muscle associated)
- RAB3D (RAB3D, member RAS oncogene family)
- RBM41 (RNA binding motif protein 41)
- RGR (retinal G protein coupled receptor)
- RRAS (RAS related)
- RTL10 (retrotransposon Gag like 10)
- SHPK (sedoheptulokinase)
- SIL1 (SIL1 nucleotide exchange factor)
- SIRT1 (sirtuin 1)
- SLC2A4RG (SLC2A4 regulator)
- SLC38A3 (solute carrier family 38 member 3)
- SLC66A3 (solute carrier family 66 member 3)
- SMYD5 (SMYD family member 5)
- SNHG20 (small nucleolar RNA host gene 20)
- SPMAP2 (sperm microtubule associated protein 2)
- SUZ12P1 (SUZ12 pseudogene 1)
- TIMM50 (translocase of inner mitochondrial membrane 50)
- TMEM59L (transmembrane protein 59 like)
- TPSG1 (tryptase gamma 1)
- TRAPPC14 (trafficking protein particle complex subunit 14)
- UGT8 (UDP glycosyltransferase 8)
- ZBED1 (zinc finger BED-type containing 1)
- ZBTB25 (zinc finger and BTB domain containing 25)
- ZNF778 (zinc finger protein 778)
- ZPBP (zona pellucida binding protein)

Set: sodium phenylbutyrate-502
